Organism: Homo sapiens
Source: CM4AI KOLF21J CRISPRi Gene Perturbation Atlas, Harmonizome

Up-regulated genes (236):
FAH, NWD2, KLK12, GOLGA7B, SLC11A1, OARD1, PTH2, KRT86, PPIA, OR56A4, NDP, ACOX1, SH2B2, PITX3, RNASE10, TMEM89, TOR1AIP1, OR4D9, ARHGAP40, CNOT12, MAGEC3, RAB36, GATA2, SLC35G5, CXorf49C,
IHO1, DDN, PECAM1, SPMIP7, PGC, EDDM13, SFTPA2, ADIPOR2, ZBTB21, ICOSLG, CFAP141, PPP2R5E, GATA3, KIR3DL1, LRRC38, SERPINA10, CBX5, CYP26A1, CARNS1, LRRC71, EIF2A, GBX2, AMER3, DEPTOR, FSTL4,
POPDC2, ARMH2, CUEDC1, PRICKLE4, C18orf63, ALDH1A1, CIBAR2, LMNTD2, CHRND, TMC8, PLAAT4, GRAMD1B, FCN3, PNMA5, SESN1, ZNF761, SSTR5, CBY2, NTRK1, GML, PGAP1, TADA3, ZFYVE19, DPP10, CCER2,
GDF10, CCDC187, APOBEC3D, ZNF397, RS1, AASDH, CEP15, GABRR1, MORC1, SIX2, IRAG2, SERPINB4, FAM167A, EDN3, LPGAT1, DHRS9, SLC25A42, CCNO, ZACN, CABIN1, TLR8, DUXA, PTP4A1, ANXA8, SLC39A4,
ZNF638, TAF13, ITGA8, TBC1D3L, GRM2, SLC45A3, SLC31A2, TRAPPC9, SHE, ZBBX, HORMAD1, SCGB3A1, TMEM207, SLC9A2, SMAD5, EGR3, TTC9B, NPIPB15, CBX1, ASB9, SH3RF3, NYX, CHURC1, CCDC15, RHOBTB2,
C22orf42, TNFRSF13B, CNOT6, SBSN, ARRDC5, CUBN, PADI4, IGFBP1, EID1, TENT2, GPX2, EIF4EBP1, CACNA2D1, GRIP1, DCBLD2, OR10R2, SLC51B, APOA2, ENPP6, PCDHB12, SUN3, GPBAR1, HAS1, LYL1, EVPLL,
PRR15L, SPAAR, CYP2C19, CHADL, TRIM50, RFX3, NEO1, SOX1, NKX6-2, MAFK, PABPC3, GPR75, DKK1, MED24, PHACTR3, IL7, PSG4, RPL38, GRAPL, TEX19, LRRC19, MYO1G, C1orf105, FAM209B, S100A3,
PDC, PRRX2, C8orf74, LGALS14, ZNF625, CD34, OOSP1, DLL4, MEOX1, FOXN3, MARS2, DYTN, BSX, ARSH, NCLN, GLT6D1, S100Z, BRF2, AMDHD1, MAMLD1, CYP19A1, KRT80, C1orf53, ZMYND12, BNC1,
AQP9, NRN1, KCNK7, PNMA6F, ERVW-1, MEIS1, B4GAT1, COX7B2, GOLM1, OR6J1, NMBR, ZPLD1, ZFX, LOC124903317, CEND1, NPC1L1, IQCM, CCDC14, APOL6, AVPR2, GJB6, TBC1D28, STX10, TCF21, IDO1,
CCR4, TMEM184A, TCEAL8, TNIP3, PTH, SPDYE8, PIK3CG, HPGD, GALNT5, PIRT, EXOG

Silenced gene: ZBED1
